LJP006 HS578T 3H-AZD-7762-10
Homo sapiens, Enrichr library LINCS L1000 Chem Pert

Set type: genes differentially expressed after treatment with a drug or compound
Resource: https://clue.io/

Up-regulated or higher (66):
RBPMS, ST6GAL1, PDZD2, BCHE, SPP1, LPL, PEG10, IDH2, RGS1, TGFBR3, PCK1, GJA1, MEIS2, AKR1C3, RGS2, DEFB1, NFIB, DPT, PPOX, S100A7, PBX1, CEBPD, SLC27A3, GRB7, SLC38A1,
CA2, SLPI, S100A8, PNRC1, RARRES1, AKR1C2, GPR88, MTSS1, AURKA, HMGCR, CDKN1B, KLK11, TMEM97, GPX3, NUSAP1, GRWD1, AQP1, POSTN, CHI3L1, PIK3R3, OLFM1, YKT6, DDIT4, CLGN, GAS1,
ANPEP, INSIG1, TPSB2, SPARCL1, GATM, TNS1, IQGAP2, HOXC6, DCHS1, TWIST1, CCNG2, MSMO1, DUSP22, CBLB, TSC22D3, CYBRD1

Down-regulated or lower (99):
- AMIGO2 (adhesion molecule with Ig like domain 2)
- AMOTL2 (angiomotin like 2)
- ARL4C (ARF like GTPase 4C)
- AXL (AXL receptor tyrosine kinase)
- BAMBI (BMP and activin membrane bound inhibitor)
- BDNF (brain derived neurotrophic factor)
- BMP2 (bone morphogenetic protein 2)
- CBFB (core-binding factor subunit beta)
- CCL2 (C-C motif chemokine ligand 2)
- CCN1 (cellular communication network factor 1)
- CCN2 (cellular communication network factor 2)
- CCND1 (cyclin D1)
- CHGB (chromogranin B)
- COL9A3 (collagen type IX alpha 3 chain)
- CST1 (cystatin SN)
- CXCL9 (C-X-C motif chemokine ligand 9)
- DKK1 (dickkopf Wnt signaling pathway inhibitor 1)
- DKK3 (dickkopf Wnt signaling pathway inhibitor 3)
- DUSP1 (dual specificity phosphatase 1)
- DUSP5 (dual specificity phosphatase 5)
- DUSP6 (dual specificity phosphatase 6)
- DYNC1I1 (dynein cytoplasmic 1 intermediate chain 1)
- EDN1 (endothelin 1)
- EEF1A2 (eukaryotic translation elongation factor 1 alpha 2)
- EGR3 (early growth response 3)
- EMP1 (epithelial membrane protein 1)
- EPHA2 (EPH receptor A2)
- EREG (epiregulin)
- ETS2 (ETS proto-oncogene 2, transcription factor)
- F2RL1 (F2R like trypsin receptor 1)
- FOSB (FosB proto-oncogene, AP-1 transcription factor subunit)
- FOSL1 (FOS like 1, AP-1 transcription factor subunit)
- GADD45A (growth arrest and DNA damage inducible alpha)
- GBP1 (guanylate binding protein 1)
- GDF15 (growth differentiation factor 15)
- GNAS (GNAS complex locus)
- HBEGF (heparin binding EGF like growth factor)
- HMGA2 (high mobility group AT-hook 2)
- ID1 (inhibitor of DNA binding 1)
- ID4 (inhibitor of DNA binding 4)
- IER3 (immediate early response 3)
- INHBA (inhibin subunit beta A)
- ISG15 (ISG15 ubiquitin like modifier)
- JUN (Jun proto-oncogene, AP-1 transcription factor subunit)
- KRT18 (keratin 18)
- LEF1 (lymphoid enhancer binding factor 1)
- LGALS3BP (galectin 3 binding protein)
- LGR5 (leucine rich repeat containing G protein-coupled receptor 5)
- LTBP2 (latent transforming growth factor beta binding protein 2)
- MAFF (MAF bZIP transcription factor F)
- MAP7 (microtubule associated protein 7)
- MAT2A (methionine adenosyltransferase 2A)
- MCL1 (MCL1 apoptosis regulator, BCL2 family member)
- MET (MET proto-oncogene, receptor tyrosine kinase)
- MLPH (melanophilin)
- MMP7 (matrix metallopeptidase 7)
- MTCL1 (microtubule crosslinking factor 1)
- MYC (MYC proto-oncogene, bHLH transcription factor)
- NRG1 (neuregulin 1)
- NT5E (5'-nucleotidase ecto)
- PCSK1 (proprotein convertase subtilisin/kexin type 1)
- PDGFA (platelet derived growth factor subunit A)
- PHLDA1 (pleckstrin homology like domain family A member 1)
- PHLDA2 (pleckstrin homology like domain family A member 2)
- PLAAT3 (phospholipase A and acyltransferase 3)
- PLAU (plasminogen activator, urokinase)
- PLAUR (plasminogen activator, urokinase receptor)
- PMAIP1 (phorbol-12-myristate-13-acetate-induced protein 1)
- PPARG (peroxisome proliferator activated receptor gamma)
- RETREG1 (reticulophagy regulator 1)
- RGS4 (regulator of G protein signaling 4)
- RNF128 (ring finger protein 128)
- RRS1 (regulator of ribosome synthesis 1)
- RUNX1 (RUNX family transcription factor 1)
- SCG5 (secretogranin V)
- SEL1L3 (SEL1L family member 3)
- SERPINE1 (serpin family E member 1)
- SMAD7 (SMAD family member 7)
- SMURF2 (SMAD specific E3 ubiquitin protein ligase 2)
- SNAP25 (synaptosome associated protein 25)
- SORBS2 (sorbin and SH3 domain containing 2)
- SOX9 (SRY-box transcription factor 9)
- SPAG4 (sperm associated antigen 4)
- SPRY2 (sprouty RTK signaling antagonist 2)
- STC1 (stanniocalcin 1)
- STK38L (serine/threonine kinase 38 like)
- STMN2 (stathmin 2)
- STX1A (syntaxin 1A)
- SULF1 (sulfatase 1)
- TGFA (transforming growth factor alpha)
- THBD (thrombomodulin)
- THBS1 (thrombospondin 1)
- TLR4 (toll like receptor 4)
- TM4SF1 (transmembrane 4 L six family member 1)
- TNFRSF11B (TNF receptor superfamily member 11b)
- TNFRSF12A (TNF receptor superfamily member 12A)
- TRBC1 (T cell receptor beta constant 1)
- TSPAN8 (tetraspanin 8)
- VGLL4 (vestigial like family member 4)
